Gene set: AC-79-CQ25_1uM
Species: Homo sapiens
Database: Harmonizome dataset NIBR DRUG-seq U2OS MoA Box Gene Expression Profiles
Description: Dose=1uM, 1-(1-Acetylpyrazol-3-yl)-6,6-dimethyl-3-methylsulfanyl-5,7-dihydro-2-benzothiophen-4-one targeting GABRA5 (Novartis, 2820113)
Link: https://pubchem.ncbi.nlm.nih.gov/compound/2820113
Set type: drug perturbation
Association: gene-drug perturbation associations by differential expression of gene following drug perturbation
Measurement: gene expression by RNA-seq

Increased expression (1):
DDTL
